Gene list: BRD-K19045069
Species: Homo sapiens
Database: Harmonizome dataset LINCS L1000 CMAP Chemical Perturbation Consensus Signatures
Set type: small molecule perturbation
Association: gene-small molecule associations by differential expression of gene following small molecule perturbation
Measurement: gene expression by L1000 assay

Increased expression (195):
POLR2C, METRN, GNA11, NDUFB5, RFC4, LSM1, PPP1R2, TRAPPC3, TBC1D19, PSMD9, SLC10A3, GMFG, KRT34, ABAT, TWF2, PKIG, RPA3, KIN, LY6H, TRIP4, ACTR6, MRPS22, LZTFL1, GOLGA7, IFT20,
COX7A2L, FNTA, FAM131A, ATRAID, CMC2, KANSL2, CCDC15, SNX2, FAM204A, POP5, TMT1A, ATP5MJ, NDUFAB1, ADAM9, CLDN5, STX8, BBS9, CKS1B, ADK, POLB, PKDREJ, CCNH, NME7, GRHPR, PTN,
ABHD10, H2BC11, NDUFS4, EIF2B1, RAB7A, HCCS, SNX4, PROX1, COX7A2, ZNF768, GABARAPL2, SEC22A, TWF1, PARL, CHEK2, NAT1, C1orf54, DNAJC9, MAGOH, SLC25A24, TUBA1A, NXT2, ARL2BP, POLR2H, STON1,
RASGRP2, PIWIL1, H1-10, VNN1, FOLR3, CEP104, PKN2, NCBP2, NFE2L2, HOXC5, ABI3BP, HAT1, IL11RA, MAP3K7, SMYD3, SPINK2, MYL6, NPM3, CDC40, GMCL1, RAB31, DGKG, TAF13, ZNHIT1, FGF14,
TBCC, DUSP6, BLZF1, ATXN7L1, PPP4R3B, COMMD8, KCNG1, SIRT4, MPG, HRH4, PIGK, NUP54, POLR2G, RFC5, CA4, MYF6, STAB1, F2RL3, OPRL1, MED21, UFSP2, ASB9, NECAP1, SCRG1, DERL2,
RNF7, SUB1, CLN5, GPR20, GPN1, PPT1, TMOD1, BMP5, UQCR11, CA11, HPF1, CTBS, PRPS1, FRG1, DBR1, COPS3, EXOSC9, LSM7, PITX2, NDUFB2, TRAPPC4, NECAP2, ZMYM1, ATG101, ECI1,
UNC5C, S100A13, GINS2, SF3B5, TGFBR1, LAMTOR5, GYPB, RAG2, ZIC1, UQCRC2, TNKS2, RINT1, ASIC4, TIMM8A, SUCLG1, FAM162A, GABRA6, CENPQ, CUL2, FBXO4, FGA, GLRX2, ZW10, CNOT2, SUPT4H1,
GABRD, GPN3, HGF, TEAD1, MYNN, KRTAP1-1, LIN7C, SLC4A1AP, C1orf50, DLST, AAGAB, PPIH, COA1, MRPS15, UBE2D3, KCNH2, SNAPC1, B3GALT2, SLC35A1, NFU1

Decreased expression (246):
SLC7A1, HUWE1, KMT2B, ENTPD6, TYK2, FHOD3, SAP30L-AS1, PYGB, SMG5, ECPAS, ZNF208, PRKDC, EBI3, MAP3K9, ZNF337, LARP1, GSTM1, SCEL, RNPEP, DTX4, ADAR, GSTM2, PCNX1, MDN1, AHNAK2,
PIEZO2, PIP4K2B, UBAP2, CIZ1, TRIP10, CCT8, TGM5, LOXL1, TULP4, KPNB1, KMT2A, GRK4, UBR4, PKD1P1, PABPC3, AARS1, IQGAP1, SETD5, ERN2, RUNX3, NSMAF, MDC1, SON, LAMB2, SMG7,
PPP1R26, ZBED1, NUP188, PARD3, PLPPR2, DAPK1, PTPN9, SETD4, GLI3, IQCE, XPO7, PPP1R13L, ZNF7, PBRM1, GPR143, BICRA, PIAS3, WNK1, CERS2, MED12, SPTAN1, SMARCA4, RPAP1, CELSR2, CEP170B,
NCOR2, PRPF8, NPEPPS, ZMYM3, ZC3H4, SNX27, ACTMAP, WIZ, DZANK1, CACNB3, GPC1, ACACA, DYNC1H1, DNM1, DLG5, ZNF384, CKAP5, APOL6, CDT1, PMPCA, JADE2, VANGL1, ZNF629, SCRIB, PCNT,
WDR55, PSME3, CAMSAP1, SRM, TCP1, PRRC2B, CHD7, MCM3AP, ME3, DNAJB12, STAU1, BNC2, TARS1, RNF2, ADCY6, TRIP12, ZC3H13, FSTL3, ACP6, SYNPO, PRDM1, MEN1, AATF, SULT2B1, VAPB,
DOCK2, IL9, TNFSF11, NTRK3, RREB1, LRFN3, ABCA4, CHD1L, FAF2, BTNL2, NPIPA1, AGO2, ADNP, SMG9, SETD1A, EIF4ENIF1, VCP, BLMH, HDLBP, DDR1, RAB3D, ZBTB40, TFEB, CAD, SLAMF1,
AP3D1, HBS1L, PWP2, CPSF1, RBM25, EVC, RNF31, CSNK2A1, TUBG1, TCEA1, FBL, TSC1, KDM3B, PARP6, CELF1, ITPR3, PARP4, TMEM94, ENO2, ZNF574, NOP53, NF2, FYCO1, TRAPPC14, AEBP1,
CLN3, TCF3, EHBP1, POLRMT, DESI1, IL18R1, EREG, PPM1G, ZNF106, MICALL1, IRF4, PCIF1, RPL29, SETDB1, ABCC1, GRINA, CDC42BPA, CCT3, HDAC6, MYO10, EGFR, BRPF1, B3GNT4, CELF2, GYG2,
RASGRP3, SCRN1, ARHGAP32, MGAM, PLXNA1, PADI1, CCL22, OBSL1, ILF3, MLEC, HNRNPU, PRRC2C, PTAFR, CARD8, FUZ, TBC1D16, TYR, SNAPC4, GRP, ITSN1, TRIM22, MYCBP2, FOSL2, CHAF1A, FAM120A,
ALAD, DUS1L, CTBP2, TNIK, MMP24, HSPG2, FARP2, PRRC2A, C1orf116, CRTC3, PLP1, DHX30, MTMR3, QRICH1, RRP1B, KAT7, POMT1, CSK, CS, CPSF7, GPRC5A
